MCF7 DACINOSTAT 100NM 24H
Homo sapiens, Enrichr library Sciplex Drug Perturbation Signatures 2025

Set type: genes differentially expressed after treatment with a drug or compound
Resource: https://jaspar.elixir.no/

Up-regulated or higher (499):
AAK1, ABCB9, ABI2, ACSBG1, ACSL3, ACTG1, ADAMTS17, ADCY8, ADGRG6, ADGRL1, ADGRV1, ADIPOR2, AFF1, AGFG1, AGTPBP1, AKAP9, AKR1C2, ALPK1, AMN1, ANKRD27, ANKRD50, ANKS1A, ANO6, ANXA1, AP3D1,
AP3S1, APLP2, APMAP, AREG, ARF4, ARHGAP12, ARID5B, ARIH2, ARMC1, ASCC1, ATP2B1, ATP2B4, ATP5MJ, ATP6V0B, ATP6V0D1, ATP6V0E1, ATRN, AUTS2, B4GALT5, BBS9, BCAM, BCAP31, BCAS4, BLVRB, BTRC,
BZW1, CA4, CALM1, CALU, CAMK2G, CAMSAP1, CAP1, CBR4, CBX1, CCNYL1, CD36, CD81, CDC37, CDH18, CDYL, CEP290, CGN, CHLSN, CHPF, CHST11, CHST12, CLASRP, CLEC16A, CLEC3A, CLIP2,
CLTA, CLTC, CLU, CNKSR3, CNNM2, CNNM4, COBLL1, COL26A1, COL4A6, CPEB4, CREB3L2, CRIM1, CRYBG1, CSRP1, CTNND2, CYB5B, CYTH1, CYTH3, DACH2, DAD1, DBI, DCTN2, DENND2C, DENND4C, DFFA,
DHRS2, DNAJC1, DNAJC6, DOP1B, DOT1L, DPM1, DPY30, DSCAM, DST, DTNA, DYNC1LI1, DYNLL2, EFCAB14, EFNA5, EIF4EBP2, EIF5B, ELAPOR2, ELF3, ELOVL6, EML2, ENPP1, EPB41, EPB41L5, EPPK1, EPS15,
ERBB4, ERC2, ERRFI1, ESPN, EXOC6B, EXPH5, EXT1, EXTL3, F11R, FAM13B, FAM177A1, FAM241A, FARP2, FBXL18, FBXL2, FBXO33, FBXO36, FCHSD2, FGD6, FGFR1OP2, FHIP1A, FHIT, FILIP1L, FLNA, FLOT1,
FNDC3B, FOXP1, FREM2, FRMD8, FRYL, FTO, FUT8, FXR1, FYN, GAK, GCLC, GDE1, GDPD1, GIPC1, GIPR, GLRA3, GM2A, GNAI2, GNB1L, GNS, GPAA1, GPR137C, GPR173, GPRC5A, GRB14,
GRB2, GRHL2, GRN, GSK3B, GTF2IRD1, HADHA, HADHB, HERC1, HERC4, HIP1, HIVEP2, HMCN1, HPS5, HS6ST2, HSH2D, HSPA4, IKZF2, INAFM1, ITCH, ITGA3, ITPR2, JAK1, JDP2, JPT1, KAT2B,
KAT6A, KCTD20, KDM5B, KDM6A, KIF13B, KIF3B, KIF5B, KIF5C, KLHL5, KMT2C, KMT2E, KNTC1, KRT10, KYNU, L2HGDH, LAPTM4A, LEMD3, LGALS3, LIMA1, LMTK3, LNX1, LOC112694756, LPIN1, LRBA, LTBP4,
LURAP1L, LYPD6, MAGT1, MAL2, MAN1A1, MAP1B, MAP1LC3B, MAPK10, MAPK9, MARCHF10, MARK3, MED12, MEGF9, MEIS1, METAP2, MFSD8, MICA, MICAL3, MIDN, MINK1, MITF, MLLT3, MPP2, MPRIP, MT2A,
MUSK, MYADM, MYH14, MYL12A, MYL6, MYO10, MYO6, MYO9B, NAV1, NBEA, NCAM2, NCEH1, NCOA3, NCOA7, NDUFA2, NECTIN2, NEK1, NFKBIZ, NME7, NOCT, NPC1, NPC2, NQO1, NR6A1, NT5C2,
NT5E, NUBPL, NVL, OSBPL10, OSGIN2, OTUD7B, PABPC1, PANK3, PAPSS2, PARD6B, PAWR, PBXIP1, PCDH7, PCDHB16, PCLO, PCMT1, PCYOX1, PEAK1, PHF14, PHF21A, PHF3, PI4KA, PIAS1, PICALM, PIP5K1A,
PISD, PKP4, PLCG2, PLD3, PLEKHA5, PLEKHA6, PLEKHM3, PLIN3, POLR2L, POTEF, PPARD, PPM1D, PPM1E, PPM1G, PPM1L, PPP2R2A, PPP6R2, PRDX1, PRKAG2, PRKCA, PRPF40A, PRSS8, PSMB1, PSMD14, PSME4,
PTGES2, PTGR1, PTPN13, PTPRK, PUM1, RAB11FIP1, RAB29, RAB9A, RAD23B, RAD51B, RAD9A, RALA, RALGAPA1, RALGAPA2, RALGPS1, RAPGEF2, RARS1, RBM47, RBMS2, RDX, REL, REPS1, RERE, RFX2, RHBDD1,
RHOC, RIMS2, RIOK3, RNF114, RNF24, RNFT2, ROBO1, RORA, RPL11, RPL32, RPL36, RPL3L, RPL8, RPLP2, RPS5, RPS6KB1, RTN3, SAMD12, SAMD4B, SBF2, SBNO1, SCD, SCD5, SCPEP1, SDC4,
SEC24D, SEL1L, SELENBP1, SENP5, SEPTIN6, SERBP1, SEZ6L2, SFTPA2, SGPP1, SGSM1, SH3BGRL, SHROOM3, SLC12A2, SLC17A5, SLC23A1, SLC25A12, SLC25A25, SLC26A5, SLC35D4, SLC35F5, SLC37A3, SLC39A8, SLC45A4, SLC6A14, SLC6A6,
SLC9A1, SLC9A7, SLMAP, SMARCD3, SNX14, SNX29, SOAT1, SOS1, SOX4, SPAG9, SPATA17, SPINT1, SPTBN1, SPTLC2, SQSTM1, SREBF1, SRFBP1, SRPK2, SSBP2, SSR1, ST3GAL1, STK24, STK39, STRBP, STRN,
STX5, SUCLG1, SUPT5H, SYDE2, SYNGAP1, SYTL2, TAF13, TANC1, TANC2, TAOK3, TBC1D16, TBC1D9, TBL1X, TCF7L2, TEAD1, TENM1, TEX14, TEX2, TGFB2, TGOLN2, THEM4, THRB, TIMP2, TKT, TNFRSF10B,
TNFRSF11B, TNFSF10, TNRC6C, TNS3, TOR1AIP2, TRAFD1, TRAK1, TRIM2, TRIM37, TSC22D2, TTC28, TUBA1A, TUBD1, TXNIP, TXNRD1, UBA52, UBE2B, UBE2H, UBL3, UBL4A, UBR1, UBXN4, ULK4, USP25, USP32,
USP48, USP54, USP9X, UST, VARS1, VGF, VIRMA, VMP1, WASL, WDPCP, WDR47, WDR89, WWOX, XPR1, YPEL2, YPEL3, ZC3H18, ZC3HAV1, ZHX3, ZKSCAN1, ZMYM5, ZMYND8, ZNF217, ZSWIM6

Down-regulated or lower (499):
AGAP1 DOCK1 RPRD2 DYRK1A CBFA2T3 NPEPPS BIRC6 SLC7A2 EMP2 CCNI SUCLG2 SMURF1 SCAF11 SLC35E1 ATXN7 TMPRSS4 RAD21 MAML3 ELAPOR1 MICU2 SMARCC1 MAP3K1 FGF13 TNPO1 MAP4
ZFP36L2 LRPPRC SIPA1L1 ARSD CXXC5 BCAS1 DIDO1 NR2F2 AGO2 IFITM3 PPIP5K2 ENTREP1 ATXN10 CPA6 USP34 FBXL17 NPNT LMX1B EEF1D RPS9 HNRNPAB GNAS EEF1A2 MB21D2 EVL
CDK19 NHSL1 NCKAP5 EIF3B PRR11 HNRNPF DPH6 SLF2 ZMYM2 ITPRID2 KIF20B PUM2 TMEM131 ARSG TAOK1 NOS1AP PACS1 DLG1 WWP2 FZR1 ASXL2 RAB11FIP3 UBE2R2 ST6GALNAC2 LRP10
PLCB4 TBC1D5 ASAP2 PDXK STC2 PPP1R12A PRLR GNA14 ANK3 ILF3 ARL15 MAVS CUX1 NCOA2 FOXA1 NRG3 XRCC5 SACK1B EIF2AK2 CANX TCF25 ZNF644 TET3 PARD3B AK1
ARTN TRIM56 DTNB MON2 PRKCE PARD3 RSF1 PRRC2B HNRNPA1 ECPAS EXOC4 ZFHX3 JARID2 INTS2 BRD4 NUP160 RPS2 CLDN3 BAZ1A PDCD4 MYO1E CDCA4 RNF168 PDPR CKAP5
BCAS3 ATP9A INPP4B HECTD1 CDKAL1 TUBA1B UBE2E1 TFF1 MDM2 LARGE1 SEPTIN9 SVIL DNAJC22 LLGL2 BCLAF1 MRPL13 CTBP2 ASH1L ZCCHC7 RHOD B4GALT1 HDGFL3 PBX3 HDGF CSE1L
APPBP2 ALCAM LATS1 KAT6B DSPP CCDC170 IGF1R TOPBP1 HOMER2 SRGAP1 RCOR1 NUP214 KRT8 TMEM164 UBC GOLGB1 GNGT1 GPC6 KRT18 YY1 MAST2 CYRIB TP53 ASPM CALCR
TLK2 TFRC HNRNPU ANKRD17 SDK1 ZNF638 MBOAT7 TSC22D1 CTCF MTSS1 NRP1 SULF2 TPD52L1 RPL37 XIAP KAZN NPAS3 PPP4R3A SKA2 ELP2 PAN3 ANAPC5 JMJD1C IGFBP4 MIS18BP1
ARID2 KMT5B DDX6 SETDB1 SPG11 GALNT10 RAD51C MAPKAPK2 ITGB5 RPS8 SLC24A3 AGR2 DCDC2 COP1 RSRC1 PHIP BPTF NIPBL VAPB NHS CEP350 TUBB TPX2 ZFP64 CCND1
EHMT1 CMIP NCOA1 SENP6 MED13L GPATCH2 HMGB1 LGALS12 IRS1 ADNP HECW2 WASF2 PRPF6 DNAJC5 GSE1 TRIP12 EPHA4 RAPH1 PLXDC2 MAP3K2 XPO1 TMOD3 LIMS1 NEBL EIF4G1
PDS5A ZC3H14 ZMYND11 MSI2 DUSP16 TLK1 VPS72 ITGB4 CCT2 RABGAP1 ERBIN VKORC1L1 STRN3 SRSF4 MAGED2 GPHN PMEPA1 ATAD2 TENM3 MED13 DLG5 SETD2 EYA2 STARD13 CREBBP
URI1 TET2 MYOF SUPT16H BMP7 TMEM64 SMURF2 BRIP1 RGS6 MORF4L1 PRSS23 NPDC1 SLC39A6 PIK3R1 AP2M1 UBE2E3 CCSER1 NRCAM CLASP2 SPIDR DCAF7 UBTF TMEM150C MACF1 QRICH1
PPDPF PTPRF NUCKS1 SMIM14 TOP1 HS3ST3A1 THBS1 ST8SIA6 SMAD3 BRI3BP TPT1 STARD10 CUL3 PITPNC1 TRA2A CACNG4 COMMD10 PTPRA REV3L KPNB1 BICD1 XBP1 CD63 DOCK6 BMPR2
LDLRAD4 OPA3 CSDE1 ZRANB3 NRIP1 LRMDA ENOSF1 SH3BP5 ESR1 MLPH SMARCA4 ATAD2B SEMA3C ARID1B TRIM33 NF1 RPS21 KCNK6 DIP2C PDE8A MYO5A ACBD6 LONRF2 ARFGEF1 CHD9
BRCA2 EMCN CYBA HIPK3 TNRC18 SPNS1 LNPEP NECAB1 HEATR6 IGFBP5 RTN4 GREB1L RAPGEF1 HNRNPUL1 ATRX IMMP2L LSM14A ATRNL1 QKI SON SLC25A2 TTC17 ERBB3 MKI67 CRTC1
TCERG1 NUMA1 GREB1 ELOF1 APRT SIDT1 DNMBP SPRED2 SHISA9 BTBD9 TMEM192 THSD4 MTCL2 PTPRG RPS14 TATDN1 SYNRG ZBTB1 RAB22A ABL1 PKM UNK JUP STAG2 LDLR
GLG1 EIF3A DGKH S100A11 CAMKMT SGCG PGR POLR2A MALRD1 MTDH GTF2I LARP1 ZNF652 SLTM XRCC6 CELSR1 RC3H1 ADCY1 NHERF1 GDI2 ANKS1B PFKFB3 CUEDC1 GATA3 SHANK2
CDK17 CELSR2 MDM4 BCL2L1 TRPM7 COX6C ARB2A MACROD1 SAMD1 COX8A KIF13A WDFY3 FMN1 HSPB1 SCUBE2 NALF1 ZFAND6 ENO1 NSD1 AVL9 PTPRE CHD6 YWHAE HSPA8 FAF1
OLA1 SYNE2 PAPOLA MLLT10 LPCAT1 HACD2 TRIM28 PRKDC RALGPS2 ITGB6 BAZ2B PRKAR1B CCNY DENND1A ABHD2 RPL15 NXNL2 GPATCH8 PSMA7 RPL30 TAPBP CST3 FANCL MECP2 KPNA1
PPP1R13B SLC6A4 PKN2 ATXN7L1 MREG BRWD1 CYB561 PCBD2 RMND5B SYCP2 SERPINA3 ATXN2 GAPDH RANBP17 SET SDCCAG8 VAV2 MYO5C MROH1 ZFR SRRM2 PUS7 CTSD GFRA1
